Gene list: MGS573 Human myocardium dilated cardiomyopathy after Heartmate I v before GSE21610
Species: Homo sapiens
Database: Enrichr library SysMyo Muscle Gene Sets
Study: GSE21610
Set type: genes differentially expressed in disease samples or models against controls
Resource: http://sys-myo.rhcloud.com/

Up-regulated or higher (38):
- CDKN1A (cyclin dependent kinase inhibitor 1A)
- CDK2AP2 (cyclin dependent kinase 2 associated protein 2)
- PLEKHF1 (pleckstrin homology and FYVE domain containing 1)
- USP53 (ubiquitin specific peptidase 53)
- BTG2 (BTG anti-proliferation factor 2)
- SERPINE1 (serpin family E member 1)
- FNIP2 (folliculin interacting protein 2)
- KLF9 (KLF transcription factor 9)
- FOXO1 (forkhead box O1)
- ARRDC2 (arrestin domain containing 2)
- ERRFI1 (ERBB receptor feedback inhibitor 1)
- IP6K3 (inositol hexakisphosphate kinase 3)
- CASQ1 (calsequestrin 1)
- AGTR1 (angiotensin II receptor type 1)
- FOXO3 (forkhead box O3)
- ZBTB16 (zinc finger and BTB domain containing 16)
- GADD45G (growth arrest and DNA damage inducible gamma)
- PDE7A (phosphodiesterase 7A)
- TBPL1 (TATA-box binding protein like 1)
- ADO (2-aminoethanethiol dioxygenase)
- DDIT4 (DNA damage inducible transcript 4)
- MYL12A (myosin light chain 12A)
- RGCC (regulator of cell cycle)
- MTUS1 (microtubule associated scaffold protein 1)
- MT1M (metallothionein 1M)
- PRRX1 (paired related homeobox 1)
- CRK (CRK proto-oncogene, adaptor protein)
- LNX1 (ligand of numb-protein X 1)
- CEBPB (CCAAT enhancer binding protein beta)
- TMEM204 (transmembrane protein 204)
- PRR16 (proline rich 16)
- TIPARP (TCDD inducible poly(ADP-ribose) polymerase)
- ATP1A2 (ATPase Na+/K+ transporting subunit alpha 2)
- LIFR (LIF receptor subunit alpha)
- FKBP5 (FKBP prolyl isomerase 5)
- KLF15 (KLF transcription factor 15)
- TSC22D3 (TSC22 domain family member 3)
- ZNF189 (zinc finger protein 189)
